SA-103013
Homo sapiens, Harmonizome dataset LINCS L1000 CMAP Chemical Perturbation Consensus Signatures

Set type: small molecule perturbation
Association: gene-small molecule associations by differential expression of gene following small molecule perturbation
Measurement: gene expression by L1000 assay

Increased expression (1):
- ICAM1 (intercellular adhesion molecule 1)

Decreased expression (1):
- CDC25B (cell division cycle 25B)
